Gene list: Mitotane
Species: Homo sapiens
Database: Enrichr library LINCS L1000 Chem Pert Consensus Sigs
Set type: genes differentially expressed after treatment with a drug or compound
Resource: https://maayanlab.cloud/sigcom-lincs/#/Download

Up-regulated or higher (249):
AASDHPPT, ACD, ACTB, ACTN1, ACTN4, AIM2, ALCAM, ALDH1B1, ALDOB, AMIGO2, AREG, ARG1, BANK1, BGN, BSG, CA2, CAD, CARHSP1, CASP2, CBX3, CCL21, CCN1, CCN2, CCNB2, CCND1,
CCT5, CD58, CD79A, CDA, CDC20, CEMIP, CFH, CHAC1, CHI3L1, CHN1, CHST2, COL11A1, COL6A1, COL6A2, COMMD4, COMP, COQ8A, CRABP1, CSRP2, CTSZ, CXCL11, CXCL12, CXCL13, CXCL14, CXCL8,
CXCL9, CYTIP, DDX21, DLX2, DMAC2L, DNAJA3, DNAJC12, DSP, DUSP6, EEF1A2, EFHD1, EIF1AX, ENPP1, ENPP2, EREG, ETS2, F12, FABP5, FERMT1, FKBP11, FPGS, GAL, GBP1, GINS2, GJA1,
GOLIM4, GPR37, GREM1, GSTT1, HACD3, HEPH, HERPUD1, HNRNPH2, HNRNPL, HPCAL1, HSP90AA1, HSPA13, ID1, IFI27, IFIT3, IFRD2, IKZF1, IL7R, INHBA, IRF7, ISG15, ITGB4, IVNS1ABP, JCHAIN, JMJD6,
JUP, KDM3A, KLK6, LAP3, LEPROT, LGALS4, LIN28A, LMNB1, LOXL2, LRRC15, LUM, LYPLA1, MAGEA3, MAGEA6, MANF, MAP3K5, MAP7, MCM2, MCM4, MCM5, MCM6, MCOLN1, MET, METRN, MFGE8,
MMP11, MMP3, MMP9, MRPS16, MT1E, MT1F, MT1G, MT1H, MT1HL1, MT1X, MTERF3, MYBPC1, NES, NNMT, ORC1, P2RX5, PACSIN2, PALLD, PAPSS1, PAX5, PCK1, PCLAF, PCNA, PDE2A, PDK1,
PDLIM4, PFKFB3, PFKL, PGAM1, PIM2, PKM, PLAU, PLK1, PLPP2, PODXL, POLE2, POLR3G, POU2AF1, PPDPF, PRDX2, PRDX4, PSAT1, PTPRZ1, QTRT1, RAD23B, RASIP1, RBBP4, RBM3, RBM34, REX1BD,
RGS13, RND3, RPA3, RRM2, RTN2, SAMSN1, SATB2, SCRG1, SDC2, SDC4, SDF2L1, SELENBP1, SERPINB5, SERPINE2, SERPING1, SGPP1, SLC1A1, SLC20A1, SLC25A15, SLC25A32, SLC2A1, SLC30A1, SLC39A14, SLC39A6, SLC39A8,
SLC7A11, SLCO4A1, SOCS2, SORD, SOX9, SPINK1, SRM, SST, ST6GALNAC2, STC2, STIMATE, STUB1, SUB1, SULF1, SUMO3, TAF15, TCL1A, TDO2, TFF3, TFR2, TFRC, TGFBI, THBS2, THY1, TIPIN,
TMEM158, TMEM176B, TNFAIP6, TNNT1, TNS3, TPBG, TPD52L2, TPM4, TRAPPC3, TRIB2, TSPAN13, TTLL12, TUBA4A, TYMP, U2AF1, UBE2I, UNG, VCAM1, VDR, VEGFA, WDTC1, YIF1A, YWHAE, ZBED2

Down-regulated or lower (245):
A2M ABCC5 ABLIM1 ACTA2 ACTG2 ADGRL2 AGR2 AKAP12 AKR1B10 ALDH1A1 ALDH1A2 ALDH1A3 ALOX15B AOC3 APOD AQP3 ARG2 ARHGDIB ARMCX1 ATF3 ATP2B4 ATP5MC2 ATXN1 BASP1 BEX4
BMPR1A BTG2 C7 CAPG CAPN6 CAST CCNB1IP1 CCNG1 CD48 CD52 CD93 CDKN1A CDS1 CEACAM1 CEACAM6 CES1 CFD CFP CIAO3 CLIC3 COL14A1 COL21A1 COMT CORO1A CPA3
CPVL CS CSTA CTSH CTSW CX3CR1 CYB5A CYP1A1 CYP1B1 CYP4B1 CYP51A1 DAPK1 DBI DCLK1 DDX3Y DEFB1 DHDDS DKK1 DLK1 DMD DNM1L DVL3 DZIP1 EGFL6 EIF1AY
ELOVL5 EMX2 EPS8 EYA2 FBN2 FCER1G FGF13 FGG FILIP1L FIS1 FKBP1B FLRT3 FRMD4B FXR1 GABARAPL1 GALNT6 GCNT3 GIMAP6 GMPR2 GNAQ GNAS GOLGB1 GREB1 HBB HGD
HLA-DMB HLA-DQA1 HOPX HSPA12A HSPA1A HSPB8 IDI1 IFT57 IL1RN ITGAM ITIH5 ITM2A ITPR1 JAM3 KCTD12 KDM5D KIF3A KRT13 LAMB1 LGALS1 LGALS2 LPAR6 LTA4H MAGED1 MAGEH1
MAL MAMLD1 MANSC1 MAOB MATN2 MDK ME1 MEIS1 MEIS2 MGP MGST3 MICAL1 MMP7 MORC4 MPZL2 MS4A6A MSMB MTUS1 MUC4 MXRA7 MYH11 NBEA NCALD NCAM1 NEDD9
NEFH NFATC3 NINL NKG7 NKX3-1 NME4 NME5 NPIPB3 NR2F2 NR3C1 NRN1 NSDHL NUPR1 NYNRIN OGN OPN3 ORAI3 OSR2 PALMD PAN2 PBX1 PCP4 PDCD4 PEG10 PEG3
PFDN5 PLA1A PLAC8 PLBD1 PLD3 PLN PPP1R9A PRAME PRKCB PRKCH PTGDS PTGIS RALGAPA1 RARRES1 RGL2 RGS10 RNASE6 RPIA RPS4Y1 S100A8 S100A9 SC5D SCD5 SCGB1A1 SCPEP1
SERPINA3 SERPINF1 SIDT2 SLC15A2 SLC16A4 SLC6A14 SLC7A7 SMARCA1 SOBP SORL1 SOX11 SPAG16 SPARCL1 SRC SRPX STK10 SUOX SUSD4 SVIL SYT17 TACSTD2 TBC1D9 TCF21 TESC TFPI2
TGFBR3 TLR5 TMEM255A TMT1A TNFAIP3 TNFSF10 TNIK TP63 TPSAB1 TPSB2 TRIP6 TSPYL5 TYROBP UCHL1 VTCN1 VWF WFDC2 WWTR1 YPEL5 ZFPM2
